Organism: Mus musculus
Source: Enrichr library HDSigDB Mouse 2021
Set type: gene signatures collected for Huntington's disease research
Resource: https://www.hdinhd.org/

Genes (266):
Tsnax, Pank1, Reps1, Csde1, Idh3a, Ppp3cc, Igsf1, Naa35, Tmod4, Mybpc3, Dpy30, Lrrc14b, Ttll1, Cryba4, Prpf19, Atpaf2, Guk1, Chpt1, Nudt8, Vldlr, Echdc2, Ccdc117, Whrn, L2hgdh, Tmem141,
Dele1, Tango2, Hrc, Pacsin3, Hspd1, Gatb, Psma3, Scn4b, Snx4, Pfkl, Ctf1, Mospd1, Fbxl22, Osgepl1, Dct, Ogdh, Apip, Fahd2a, Kcnip2, Rom1, Nacc2, Slc25a47, Sptb, Cd274, Mtfp1,
Rcsd1, Ctnnal1, Abhd5, Fxn, Scube2, Acy1, Cycs, Dcun1d2, Rtn2, Klf9, Ckm, Macrod1, Amz2, Nudt6, Rmnd1, Rhot2, Oplah, Kcnv2, Azgp1, Hjv, C8g, Pitpnc1, Ube3b, Ipo13, Plin5,
Lrrc10, Ldhd, Tmc7, Entpd4, Tufm, Timp4, Acss1, Ate1, Dusp28, Itgb6, Tnni2, Tnnt1, Nutf2, Lims2, Twf2, Lsmem1, Cog6, Kyat3, Pgm5, Pdp2, Cpt1b, Grsf1, Inpp5a, Polr2j, Slc22a5,
Ppm1k, Wipi1, Srpk3, Ano10, Pabpc4, Gzmm, Flvcr2, Dcakd, Spryd7, Fmc1, LTO1, Pts, Fgf13, Ank1, Aldh4a1, Psme1, Fga, Rcan2, Mreg, Dap3, Ulk2, C1qtnf4, Mif4gd, Rhobtb2, Pxmp2,
Rab3a, Grhpr, Slc25a26, Gchfr, Nhlrc1, Gucd1, Acss2, Slc22a1, Kank3, Bckdha, Mrps25, Gpt, Ftcd, Pcca, Tcea3, Rnf114, Camk2b, Hcn2, Ndufs2, Abcc9, Serpinf2, Anapc16, Gmpr, Flt1, Dmac2l,
Snai3, Rab11fip3, Pex6, Dbt, Lrtm1, Mcf2l, Ric8b, Retsat, Msrb2, Tmem70, Ptges3l, Slc25a11, Galnt1, Kmt5a, Oxld1, Cmtm8, Mkks, Ttc19, Pbp2, Ube2b, Akap7, Mlxipl, H4c6, Pik3ip1, Rab5a,
Rdm1, Dag1, Plin3, Prodh, Spacdr, Klhdc1, Zdhhc7, Cep112, Polrmt, Adprhl1, Tbc1d10c, Sptbn1, Aqp7, Cacna2d1, Gstk1, Ghr, Optn, Entpd5, Eef1a2, Tnni3k, Tef, Cideb, Coro6, Ivd, Eif4a2,
Lynx1, Mrpl4, Fgg, Aspdh, Clpx, Rsl24d1, Slc41a3, Fkbp4, Myzap, Gnb3, Aqp1, Coa5, Tmt1b, Acads, Abcf2, Klhl24, Tmem143, Htra1, Drc8, Rarb, Schip1, Ift81, Inpp5e, Sh3rf2, Cd300lg,
Cisd1, Naprt, Hmgcs2, Irx4, Dhdh, Dgat2, Fam234a, Fndc5, Sspn, Nedd1, Akap1, Foxred1, Paip2b, Dynll2, Dpysl4, Cps1, Spryd4, Cavin4, Guca2b, Arhgef19, Art5, Srl, Abcb8, Rapgef4, Ndufa8,
Klhl21, Ppif, Fgfbp3, Gnmt, Acy3, Mov10l1, Pgap2, Slc47a1, Fam76a, Dpp8, Pfkm, Etfdh, Slc25a42, Camta2, Pink1, Ubap2l

Set: Down-regulated Genes In The Heart Of Dox Treated FRDAkd Mice At 12 Wk GSE98790
Study: GSE98790
